Organism: Homo sapiens
Source: Enrichr library LINCS L1000 Chem Pert
Set type: genes differentially expressed after treatment with a drug or compound
Resource: https://clue.io/

Up-regulated or higher (69):
- TNFSF10 (TNF superfamily member 10)
- GPNMB (glycoprotein nmb)
- SERPINA1 (serpin family A member 1)
- IGF1R (insulin like growth factor 1 receptor)
- SLC44A4 (solute carrier family 44 member 4)
- RPL38 (ribosomal protein L38)
- LEFTY1 (left-right determination factor 1)
- KRT17 (keratin 17)
- LY75 (lymphocyte antigen 75)
- COL11A1 (collagen type XI alpha 1 chain)
- SERPINF1 (serpin family F member 1)
- COBL (cordon-bleu WH2 repeat protein)
- MAFB (MAF bZIP transcription factor B)
- FOLR1 (folate receptor alpha)
- TMT1A (thiol methyltransferase 1A)
- SYBU (syntabulin)
- SERPINA3 (serpin family A member 3)
- ANO10 (anoctamin 10)
- AGTR1 (angiotensin II receptor type 1)
- RARRES2 (retinoic acid receptor responder 2)
- OLFM4 (olfactomedin 4)
- COL9A3 (collagen type IX alpha 3 chain)
- FGFR3 (fibroblast growth factor receptor 3)
- CMAHP (cytidine monophospho-N-acetylneuraminic acid hydroxylase, pseudogene)
- LYPLA1 (lysophospholipase 1)
- GAS1 (growth arrest specific 1)
- SFN (stratifin)
- FOS (Fos proto-oncogene, AP-1 transcription factor subunit)
- INHBA (inhibin subunit beta A)
- STK26 (serine/threonine kinase 26)
- TMEM47 (transmembrane protein 47)
- EGR1 (early growth response 1)
- TFF3 (trefoil factor 3)
- SCGB2A1 (secretoglobin family 2A member 1)
- TRIM29 (tripartite motif containing 29)
- DHRS2 (dehydrogenase/reductase 2)
- SLC19A2 (solute carrier family 19 member 2)
- SEL1L3 (SEL1L family member 3)
- SARAF (store-operated calcium entry associated regulatory factor)
- MT1F (metallothionein 1F)
- RGS16 (regulator of G protein signaling 16)
- CD24 (CD24 molecule)
- GAL (galanin and GMAP prepropeptide)
- BZW2 (basic leucine zipper and W2 domains 2)
- FOSB (FosB proto-oncogene, AP-1 transcription factor subunit)
- COL10A1 (collagen type X alpha 1 chain)
- ASPN (asporin)
- S100A2 (S100 calcium binding protein A2)
- BTG2 (BTG anti-proliferation factor 2)
- NNMT (nicotinamide N-methyltransferase)
- RB1CC1 (RB1 inducible coiled-coil 1)
- MFAP5 (microfibril associated protein 5)
- GNAS (GNAS complex locus)
- MMP9 (matrix metallopeptidase 9)
- WFDC2 (WAP four-disulfide core domain 2)
- IGFBP7 (insulin like growth factor binding protein 7)
- SCGB2A2 (secretoglobin family 2A member 2)
- KCNK1 (potassium two pore domain channel subfamily K member 1)
- FMO3 (flavin containing dimethylaniline monoxygenase 3)
- SCNN1A (sodium channel epithelial 1 subunit alpha)
- ST6GALNAC5 (ST6 N-acetylgalactosaminide alpha-2,6-sialyltransferase 5)
- SCGB1D2 (secretoglobin family 1D member 2)
- TOX3 (TOX high mobility group box family member 3)
- ARL4A (ARF like GTPase 4A)
- GREM1 (gremlin 1, DAN family BMP antagonist)
- MT1E (metallothionein 1E)
- TSPAN1 (tetraspanin 1)
- LYN (LYN proto-oncogene, Src family tyrosine kinase)
- TSPAN13 (tetraspanin 13)

Down-regulated or lower (22):
ACAT2, BEX3, BPHL, CD52, CFD, CLC, CLEC2B, EIF4G1, FABP4, FLRT2, IGFBP4, ME1, NELL2, NRP1, NXN, POLR2L, PSIP1, SHB, SLC5A6, SRPX, VDAC1, ZIC1

Set: LJP007 PC3 24H-tivozanib-10
